Organism: Homo sapiens
Source: Enrichr library LINCS L1000 Chem Pert
Set type: genes differentially expressed after treatment with a drug or compound
Resource: https://clue.io/

Up-regulated or higher (73):
- ABCG1 (ATP binding cassette subfamily G member 1)
- ACTA2 (actin alpha 2, smooth muscle)
- APOD (apolipoprotein D)
- BMERB1 (bMERB domain containing 1)
- CBLB (Cbl proto-oncogene B)
- CBR3 (carbonyl reductase 3)
- CCNG2 (cyclin G2)
- CD55 (CD55 molecule (Cromer blood group))
- CDK7 (cyclin dependent kinase 7)
- CEACAM6 (CEA cell adhesion molecule 6)
- CEMIP (cell migration inducing hyaluronidase 1)
- CEP68 (centrosomal protein 68)
- CLU (clusterin)
- CRIP1 (cysteine rich protein 1)
- CTBP2 (C-terminal binding protein 2)
- CX3CR1 (C-X3-C motif chemokine receptor 1)
- CYTH1 (cytohesin 1)
- DCLK1 (doublecortin like kinase 1)
- DDX3Y (DEAD-box helicase 3 Y-linked)
- DEPP1 (DEPP autophagy regulator 1)
- DSG2 (desmoglein 2)
- E2F2 (E2F transcription factor 2)
- EFNA1 (ephrin A1)
- EIF1AY (eukaryotic translation initiation factor 1A Y-linked)
- ELF3 (E74 like ETS transcription factor 3)
- FOXO3 (forkhead box O3)
- GALNT7 (polypeptide N-acetylgalactosaminyltransferase 7)
- GDF15 (growth differentiation factor 15)
- GLRX (glutaredoxin)
- GPRC5A (G protein-coupled receptor class C group 5 member A)
- HBP1 (HMG-box transcription factor 1)
- HNMT (histamine N-methyltransferase)
- IFI27 (interferon alpha inducible protein 27)
- IGBP1 (immunoglobulin binding protein 1)
- IGF1R (insulin like growth factor 1 receptor)
- IGFBP7 (insulin like growth factor binding protein 7)
- INPP4B (inositol polyphosphate-4-phosphatase type II B)
- KAT6B (lysine acetyltransferase 6B)
- KDM5D (lysine demethylase 5D)
- KLF2 (KLF transcription factor 2)
- LTBP3 (latent transforming growth factor beta binding protein 3)
- LXN (latexin)
- MBNL2 (muscleblind like splicing regulator 2)
- MCAM (melanoma cell adhesion molecule)
- MGLL (monoglyceride lipase)
- MME (membrane metalloendopeptidase)
- MTUS1 (microtubule associated scaffold protein 1)
- MVP (major vault protein)
- MYLIP (myosin regulatory light chain interacting protein)
- NEDD9 (neural precursor cell expressed, developmentally down-regulated 9)
- PARP4 (poly(ADP-ribose) polymerase family member 4)
- PGLS (6-phosphogluconolactonase)
- POLR1D (RNA polymerase I and III subunit D)
- RGS10 (regulator of G protein signaling 10)
- RHOBTB1 (Rho related BTB domain containing 1)
- RPS4Y1 (ribosomal protein S4 Y-linked 1)
- SCGB2A1 (secretoglobin family 2A member 1)
- SLC67A1 (solute carrier family 67 member 1)
- SNHG32 (small nucleolar RNA host gene 32)
- SOX4 (SRY-box transcription factor 4)
- SPP1 (secreted phosphoprotein 1)
- SPTLC2 (serine palmitoyltransferase long chain base subunit 2)
- ST3GAL5 (ST3 beta-galactoside alpha-2,3-sialyltransferase 5)
- TBC1D9 (TBC1 domain family member 9)
- TFPI2 (tissue factor pathway inhibitor 2)
- TJP2 (tight junction protein 2)
- TMC5 (transmembrane channel like 5)
- TNIP1 (TNFAIP3 interacting protein 1)
- TRAF5 (TNF receptor associated factor 5)
- VIM (vimentin)
- WWTR1 (WW domain containing transcription regulator 1)
- ZKSCAN1 (zinc finger with KRAB and SCAN domains 1)
- ZNF185 (zinc finger protein 185 with LIM domain)

Down-regulated or lower (91):
ABAT, ANPEP, AQP3, ARPC5L, ASS1, ATAD2, AURKA, BBOX1, BUB1, CA12, CA2, CALR, CCNA2, CCNE2, CDC20, CDC25A, CDCA8, CDKN3, CENPA, CEP55, CKS2, CRYAB, CXCL12, CXCL8, CYP1B1,
DBF4, DCK, DHCR24, DLGAP5, FDFT1, FOXM1, FRZB, GAL, GINS1, GOLT1B, GPM6B, GPR88, GPX3, GTSE1, HACD3, HMGCS2, HMGN5, HOXC10, HSPA1A, ICMT, IDI1, IGFBP5, IGL, KCNJ16, KIF20A,
KPNA2, KRT15, KRT16, KRT5, LBR, LSM5, MAGEA3, MAGEA6, MAPKAPK5, MCM4, MMP3, MOCS2, MYBL1, MYBL2, NCAPG, NEK2, PARP2, PDZK1, PEG10, PLK1, POSTN, PPIC, PROM1, RBP1, REEP1,
RRM2, SCD, SDC2, SLC16A1, SLC7A5, SNRPA1, SPC25, TDO2, TFF1, TMEM38B, TMEM45A, TPX2, TRAPPC3, TRIP13, UBE2C, UBE2S

Gene set: LJP006 SKBR3 24H-OSI-027-0.12
